Set: ONX-0914
Species: Homo sapiens
Database: Enrichr library LINCS L1000 Chem Pert Consensus Sigs
Set type: genes differentially expressed after treatment with a drug or compound
Resource: https://maayanlab.cloud/sigcom-lincs/#/Download

Up-regulated or higher (244):
CPM, CALR, SOD2, BRD8, DNAJA1, CD37, ALDH1A1, HMGCR, PCSK5, RAF1, AQP1, PLIN2, ABCC5, POU2AF1, TCP1, AQP3, RND1, MGP, JAK1, STIP1, THBS2, BRD4, WIPI2, NXF1, ACSM3,
FAM53C, PROM1, FN1, DBI, PLBD1, MYBL2, KCTD12, CTSH, KLHL24, ECHDC2, NEU1, DMXL2, CITED2, HOXC10, LAMP3, CASP10, CREB3L2, NEFH, HSPB1, MT1M, ESRRG, ZNF721, TMT1A, PRRG4, SCD,
UGDH, BAG3, ARL8B, ANPEP, CDC25A, FADS1, CEACAM6, PNN, GFPT1, ADAM9, ELANE, SERPINB2, HMOX1, DNAJB1, ID2, IL17RB, LMO2, FGL2, PGD, BCLAF1, YBX3, LTF, SCP2, MICB, DSE,
TNFAIP6, MZB1, NT5C2, OAT, UBB, FAM117A, KRT19, ACSL1, ODR4, LUM, C5AR1, SERPING1, ASRGL1, CFB, EIF5A, CYP1B1, HNRNPA1, SMAD7, POSTN, EIF3L, UGP2, NFIB, SLC38A2, LAMA3, HLA-B,
RCAN2, STK38, UBXN7, ACAA1, HSPE1, GABPB1, RBM5, PPM1A, MNDA, MT1E, CARMIL1, SERPINA3, PRR13, S100A9, TFDP2, NDUFV1, RAD9A, SFTPA2, IFI30, FAM193B, DEFB1, RAB13, CNOT6, AKR1C2, DNAJB9,
HELLS, ATXN7, TBC1D31, KDM5A, ACSL3, SNX13, RPS25, CASP7, SNAP25, MECOM, FKBP11, CES1, FUS, GABARAPL1, ATAD2, HSPA6, EZH2, SLC6A14, YPEL5, GABRP, CD99, AKR1C1, IGFBP5, IL1R1, TNFSF10,
HSPA4L, BLMH, NPM1, ASS1, ARRB2, HSPA8, ZNF165, IFI44, IDI1, PILRB, TUBB2A, MMP1, ELOVL5, ARID4B, INSIG1, ROCK1, CRISPLD2, BRD2, FTH1, SERPINH1, COL5A2, MAOA, DCN, AEBP1, TKT,
NOTCH2NLA, YY1AP1, LYN, EPCAM, SFPQ, ADM, PPP1R15A, COBLL1, S100P, HSPA1A, ABHD4, SFMBT1, SLC7A7, FBLN2, HECA, CLEC3B, TBC1D15, TP53BP1, FXR1, CNOT2, CDKN2C, TRIM24, SSBP2, MSMB, RPL10,
TARP, GLUL, FBLN1, ATP8B1, SC5D, KDM5D, IFI44L, OGA, FBXL5, BPGM, SETX, G0S2, FADS2, DDIT3, NPIPA1, SF3B2, HMGCS1, MAFB, ACAT2, PABPC3, HERPUD1, AKAP8, EPB41L3, HSPH1, SQLE,
DHCR24, HOXB2, LAMA2, USP3, DDX42, PEG3, RHOB, SPARCL1, MRPL49, RNF167, SAT1, TLR4, VCAN, PIAS1, HOXC6, DDIT4, OLR1, EIF3E, PHIP

Down-regulated or lower (247):
AASDHPPT, ACTA1, ACTC1, ACTG2, ACTN1, ADGRE5, ADO, ADORA2B, AGA, AHNAK2, AKT3, ALCAM, ALG8, ANXA3, AP1S2, AREG, ARMCX6, B4GAT1, BACE2, BANK1, BHLHE41, BIRC3, BLCAP, CALD1, CAPN3,
CAV1, CAV2, CCDC90B, CCN1, CCN2, CCND1, CDH1, CDH17, CDK1, CHPT1, CHRNA1, CKM, CLDN3, CNDP2, COA3, CPNE1, CPS1, CRIP2, CSGALNACT1, CSRP1, CSRP3, CTSB, CXADR, CXCL14, DCBLD2,
DES, DHRS1, DKK1, DNPH1, DPM3, DSG1, DUOX2, DUSP4, DUSP5, DUSP7, EFNB2, EGLN1, EGR1, EGR2, EGR3, ENO2, ENO3, EPB41L4B, EPHA2, ESR1, F2RL1, FAM162A, FCGBP, FEZ2, FHL2,
FOXA2, FOXG1, FUCA1, GALE, GAS2L1, GATA6, GPM6B, GPR171, GPR37, GPX2, GSDME, GSN, GSPT2, HACD1, HCFC1R1, HEBP1, HPGD, HSD17B2, HSPB7, HSPG2, ICAM3, ICMT, IER2, IGF1R, IGF2BP3,
IGFBP2, IGFBP3, IKBKE, IL1RAP, IL32, ILK, INHBB, ITFG1, ITGA3, ITGA6, ITGB4, JAG1, KIF1B, KLHL41, KRT10, KRT14, KRT20, KRT81, LAGE3, LAMC1, LAPTM4B, LEPROTL1, LGALS3BP, LGALS4, LIF,
LIPA, LPXN, LRRN3, LYPLA1, MAGEA12, MAGEA3, MAGEA6, MAMLD1, MARCKSL1, MB, MBOAT2, MBP, MET, MID1, MLANA, MLPH, MMD, MRPL15, MRPL17, MRPL24, MRPS33, MRTFB, MSRB2, MXRA7, MYBPC1,
MYBPC2, MYL1, MYLK, MYOF, NEDD9, NES, NETO2, NFE2L3, NLGN4X, NLRP2, NSG1, NT5E, NUDCD3, OLFML2A, OPN3, OXLD1, PCLO, PDGFA, PHLDA1, PHLDA2, PIGP, PLAT, PLGRKT, PLP1, PLPP2,
PMEL, PODXL, PON2, PPBP, PPIC, PRDX4, PRKCA, PRPF4, PRSS23, PSMD10, PUDP, PYCARD, RASIP1, RCAN1, RHOF, RRAGA, RRAS, RRS1, SCAND1, SIK1, SLC25A24, SLC2A1, SLC39A6, SLC67A1, SMAD2,
SMAD3, SMC1A, SNCA, SOX9, SPINK4, SPRY1, SPRY2, SRD5A1, ST3GAL5, STN1, STUB1, TCN1, TFF1, TFF2, TFF3, TGFBR2, THBD, THY1, TIMM8B, TKTL1, TLE1, TM4SF1, TM4SF4, TMEM14A, TMEM158,
TMEM45A, TNC, TNFRSF10B, TNFRSF12A, TNNC1, TNNI1, TNNI2, TNNT1, TNS3, TPD52, TSPAN13, TSPAN3, TSPAN4, TST, TTN, TYR, TYRP1, VCAM1, VEGFA, VEGFC, WT1, ZNF185
